# Betamethasone dipropionate_Panc 03.27

Organism: Homo sapiens
Source: Harmonizome dataset Tahoe Therapeutics Tahoe 100M Perturbation Atlas
Set type: drug perturbation
Association: gene-drug perturbation associations by differential expression of gene following drug perturbation
Measurement: gene expression by RNA-seq

Betamethasone dipropionate perturbation in Panc 03.27 cell line (Tahoe Therapeutics)

Increased expression (100):
MT2A, BIRC3, POTEF, RPS6, HSP90AB1, RPS3, RPL23, NPM1, KRT7, RPS12, HNRNPA1, HSP90AA1, C3, RPS19, FTH1, VEGFA, IRS2, RPS8, ADAMTS9, FKBP5, ATP1A4, RACK1, EEF2, TMSB10, RPLP1,
PLEC, FGD4, ABTB2, HMGB2, BRD2, RPL35A, RPL37A, YBX1, ERRFI1, RPS4X, RPS17, RPL26, EEF1G, RPL12, AKAP12, TBC1D8, LOC112694756, FOSL1, TGM2, RPL28, RPL3, B3GNT5, KRT19, DDIT4, KTN1,
SET, RPL37, RPL9, PELI1, SRRM2, RPL27, HIVEP2, RPL30, MYH9, PCBP2, DNAJC5, TNS4, RPL11, RBM25, TFCP2L1, RPL5, APLP2, MAP4K4, HSPA8, RDX, MCL1, KLF6, KRT17, SERPINA3, PCDH1,
KRT8, RPL13A, UBE2E2, SAA2, TNIP1, SCNN1A, JUP, EIF4G1, DSPP, CCND3, RPS2, RPS18, TPM3, RPL17-C18orf32, ITPR3, EFNA5, NFKBIA, GAREM1, RPL21, NACA, LDLRAD3, AKAP13, TSC22D2, RTN4, RPS27

Decreased expression (100):
- LMO7 (LIM domain 7)
- ITGA2 (integrin subunit alpha 2)
- DLG1 (discs large MAGUK scaffold protein 1)
- GAPDH (glyceraldehyde-3-phosphate dehydrogenase)
- EMP1 (epithelial membrane protein 1)
- F3 (coagulation factor III, tissue factor)
- CD2AP (CD2 associated protein)
- INPP4B (inositol polyphosphate-4-phosphatase type II B)
- LAMA4 (laminin subunit alpha 4)
- MAML2 (mastermind like transcriptional coactivator 2)
- PARP14 (poly(ADP-ribose) polymerase family member 14)
- TM4SF1 (transmembrane 4 L six family member 1)
- TMSB4X (thymosin beta 4 X-linked)
- HSPA5 (heat shock protein family A (Hsp70) member 5)
- FUT8 (fucosyltransferase 8)
- EPS8 (EGFR pathway substrate 8, signaling adaptor)
- LAMC2 (laminin subunit gamma 2)
- DSG2 (desmoglein 2)
- MYO6 (myosin VI)
- ASPH (aspartate beta-hydroxylase)
- ARHGEF28 (Rho guanine nucleotide exchange factor 28)
- SMURF2 (SMAD specific E3 ubiquitin protein ligase 2)
- ANLN (anillin, actin binding protein)
- ZFAND3 (zinc finger AN1-type containing 3)
- VCL (vinculin)
- ANXA2 (annexin A2)
- TMEM123 (transmembrane protein 123)
- FRMD5 (FERM domain containing 5)
- ATP1B1 (ATPase Na+/K+ transporting subunit beta 1)
- CANX (calnexin)
- SEMA3A (semaphorin 3A)
- RUNX1 (RUNX family transcription factor 1)
- ZBTB20 (zinc finger and BTB domain containing 20)
- PTMA (prothymosin alpha)
- NF1 (neurofibromin 1)
- UBE2H (ubiquitin conjugating enzyme E2 H)
- IGFBP3 (insulin like growth factor binding protein 3)
- MBNL2 (muscleblind like splicing regulator 2)
- CLIP4 (CAP-Gly domain containing linker protein family member 4)
- OSBPL3 (oxysterol binding protein like 3)
- FN1 (fibronectin 1)
- RAB11FIP1 (RAB11 family interacting protein 1)
- JMJD1C (jumonji domain containing 1C)
- MYOF (myoferlin)
- RNF213 (ring finger protein 213)
- NPEPPS (aminopeptidase puromycin sensitive)
- TNFRSF21 (TNF receptor superfamily member 21)
- PLAT (plasminogen activator, tissue type)
- PATJ (PATJ crumbs cell polarity complex component)
- PLEKHA5 (pleckstrin homology domain containing A5)
- PDLIM5 (PDZ and LIM domain 5)
- AHNAK (AHNAK nucleoprotein)
- ETV6 (ETS variant transcription factor 6)
- YWHAZ (tyrosine 3-monooxygenase/tryptophan 5-monooxygenase activation protein zeta)
- PAN3 (poly(A) specific ribonuclease subunit PAN3)
- MUC4 (mucin 4, cell surface associated)
- RASAL2 (RAS protein activator like 2)
- ERO1A (endoplasmic reticulum oxidoreductase 1 alpha)
- ARL6IP1 (ARL6 interacting reticulophagy regulator 1)
- UBC (ubiquitin C)
- LY6E (lymphocyte antigen 6 family member E)
- MEF2A (myocyte enhancer factor 2A)
- PLSCR1 (phospholipid scramblase 1)
- SLC12A2 (solute carrier family 12 member 2)
- ITPRID2 (ITPR interacting domain containing 2)
- PARD3 (par-3 family cell polarity regulator)
- CDK6 (cyclin dependent kinase 6)
- ACTG1 (actin gamma 1)
- PLAU (plasminogen activator, urokinase)
- INHBA (inhibin subunit beta A)
- DSCAM (DS cell adhesion molecule)
- TNFSF10 (TNF superfamily member 10)
- EHF (ETS homologous factor)
- EPCAM (epithelial cell adhesion molecule)
- EHBP1 (EH domain binding protein 1)
- MAL2 (mal, T cell differentiation protein 2)
- IGF2BP2 (insulin like growth factor 2 mRNA binding protein 2)
- OSMR (oncostatin M receptor)
- MACC1 (MET transcriptional regulator MACC1)
- UGCG (UDP-glucose ceramide glucosyltransferase)
- MTAP (methylthioadenosine phosphorylase)
- ARHGAP29 (Rho GTPase activating protein 29)
- FCHSD2 (FCH and double SH3 domains 2)
- SVIL (supervillin)
- HLA-B (major histocompatibility complex, class I, B)
- TRIO (trio Rho guanine nucleotide exchange factor)
- BMAL2 (basic helix-loop-helix ARNT like 2)
- UBR5 (ubiquitin protein ligase E3 component n-recognin 5)
- SKAP2 (src kinase associated phosphoprotein 2)
- KDM3A (lysine demethylase 3A)
- ADGRF1 (adhesion G protein-coupled receptor F1)
- SAMD12 (sterile alpha motif domain containing 12)
- ADGRG6 (adhesion G protein-coupled receptor G6)
- IL1RAP (interleukin 1 receptor accessory protein)
- CD55 (CD55 molecule (Cromer blood group))
- HLA-E (major histocompatibility complex, class I, E)
- NUCKS1 (nuclear casein kinase and cyclin dependent kinase substrate 1)
- ERBIN (erbb2 interacting protein)
- MECOM (MDS1 and EVI1 complex locus)
- DIAPH3 (diaphanous related formin 3)
